ZNF304
Homo sapiens, CM4AI KOLF21J CRISPRi Gene Perturbation Atlas, Harmonizome

Up-regulated genes (222):
ABCA4 ACADL ACP4 ADAM7 ADGRE3 ADGRE5 ADRB1 AKAP11 AKR7A3 ALAS2 ALDOB ALOX15 AMDHD1 ANKRD20A1 ANXA10 APOB APOBEC4 ARX ASIC4 BCL11B BOLA2 BRINP2 C16orf82 C20orf204 C4orf50
C7 CALN1 CCDC134 CCDC17 CD5L CD86 CD8B2 CDKN2B CFAP100 CHAT CHCHD7 CIMIP6 CLDN14 CLEC4D CLN8 COXFA4L3 CPLX3 CPLX4 CTSD CTXND1 CXCL6 CYP3A43 DLL4 DNASE1L2 DRD4
DUSP26 EFTUD2 EIF4E1B EMILIN1 ENTR1 EPCIP EPHB3 FAM181B FAM3D FAT3 FATE1 FBLN7 FBXO36 FBXO7 FOXD1 FOXL1 FPR1 GALNT5 GBP4 GBP6 GMNC GNAO1 GPR101 GPR20 GPR22
GRIN2C GRM6 GSDMB H4C14 HCAR1 HEPACAM HES3 HIGD2A HPGDS HSD17B13 HTR2A IL27 IL33 INCA1 ISL2 ITGAD JCHAIN KCNA1 KCNJ5 KCNJ9 KCNS2 KHDC3L LCN12 LOC122526780 LONRF2
LRRC32 LTN1 LY6E LY6L MAB21L4 MAP3K19 MAS1 MAST1 MATK MID2 MITF MS4A15 MS4A7 MSC MST1R MUC13 NAA35 NANOS3 NAV2 NDUFAF5 NLRP6 NOTCH2NLR NPAS4 NPFFR1 NPNT
NRIP2 NUP42 NUPR1 NXPH3 OC90 OPN3 OPRL1 OR2B6 OR4D10 OR56A1 OR56A4 OR5K1 OR7D2 ORM2 OTOS PCDHGB1 PDIA2 PGM5 PGR PIWIL2 PJA2 PLA2G2C PLA2G4D PLCH2 PLEK2
POF1B PPIC PPIP5K1 PRDM12 PROK2 PVRIG PXDC1 RAB3D RABGEF1 RBM12B RBM19 RBP2 RPEL1 RTN1 SAA2 SBSN SCAP SCGN SERPINA5 SERPINB2 SERPINE3 SFTPB SHISA3 SIX1 SLC16A11
SLC1A2 SLC35G6 SLC6A4 SLC9A2 SLF2 SMIM31 SOSTDC1 SOX8 SP7 SPDYE2B SPEGNB SPMAP2L SPMIP10 SPOCK2 SRBD1 STRA8 STYXL2 TAS2R43 TFAP2A THTPA TMEM139 TMEM179 TMEM255A TMEM273 TMEM275
TMEM52B TMEM8B TMIGD2 TMOD4 TRHR TSPAN13 TSPAN32 TULP3 UBE2N UBQLNL VSX1 VSX2 VTCN1 VTN WDR24 WDR64 XCR1 XKR4 ZNF436 ZNF467 ZNF728 ZNF792
